# Cell-essential genes in U-118MG

Organism: Homo sapiens
Source: BioGRID ORCS
Library: Avana (CRISPRn, knockout, Cas9)
Format: Pool, negative selection
Genes scored: 17670
Analysis: CERES
Hit criterion: Score.2 (FDR) < 0.05
Study: Meyers RM (2017), PMID 29083409

To identify gene hits at an FDR < 0.05, ORCS estimated FDRs for the CERES Avana dataset using customized gold-standard positive and negative sets of genes. The custom positive set included genes essential in at least 90% of cell lines in both the CERES Avana dataset (PMID:29083409) and the 10 lines included in Bertomeu et al. (PMID:29038160). The custom negative set included genes essential in zero cell lines from one of the two datasets and in <=10% of the other dataset.

Hits (1816):
RAN SRSF2 PSMB3 RRM2 PSMA3 RPS29 POLR2L EEF2 PSMA1 SNRPE CCT3 PSMD7 SNRPD1 TXNL4A COPB1 RPL37 RPL4 SMU1 MED30 VCP RPS11 RACK1 RPS20 HNRNPK COPA
GINS2 CDC123 BUB3 RPL12 ETF1 RPS9 RUVBL1 AIRIM WEE1 VPS25 CDC16 TBC1D3C CCT4 FAU CDK7 PRELID1 SRSF7 POLR3A PSMA6 NIP7 POLR1C WDR82 SNRPF DDB1 TRMT112
POLE2 EIF2S1 LUC7L3 HAUS1 ZMAT2 SNRNP200 PSMD4 PSMA7 KPNB1 LSM2 MASTL LRR1 ATP6V0C CDC27 TUBB ATP6V1F CDK1 PSMB5 FARSB MED11 DYNLRB1 PSMB4 SARS1 DBR1 ARL2
GEMIN5 DDX56 RPL18 SS18L2 SBDS ALG2 PAFAH1B1 RPL11 TOP2A TCP1 RPL9 PRPF19 SRSF3 SNRPB PRPF8 CDC45 RPL23 SPC24 SYS1 PSMB6 PPWD1 ALDOA PCNA RPL10A CHAF1B
CDCA8 DDX49 ATP6V1B2 CLNS1A TIMELESS PHF5A RRM1 UTP15 CDC23 YARS1 SF1 DONSON SF3A1 DYNC1H1 SNRPA1 SF3B4 PSMD14 XAB2 UTP4 RPL27 MMS22L WDR77 INTS11 KIF11 NCAPG
HSPA9 ANKLE2 PLK1 CTCF PSMA4 RNPC3 TARS1 DHX37 GINS1 UBTF PCBP2 SUPT6H RPP21 THAP1 RPS15A ANAPC2 SNAPC1 GPN1 CIAO3 PDRG1 RNGTT SCFD1 POLR2J RSL24D1 SRSF11
TXN LONP1 PSMG4 POLR2D NCBP2 U2AF1 WDR43 ESPL1 MTBP MYC RFC3 PSMC3 POP5 SMC2 SNW1 IARS1 TONSL MAK16 POLR2A TRNT1 RBM8A GRB2 RPS16 TAF6 AARS1
UBL5 MCM7 LSM8 RPL7 CKAP5 NARS1 CPSF4 RPS13 NUP93 TINF2 OSGEP TUBGCP2 RPAIN NUDT21 CCND1 PABPN1 SBNO1 INTS3 RUVBL2 CLTC FCF1 PSMD3 NFS1 RPL3 PELP1
U2AF2 HAUS6 ALG11 HNRNPH1 EIF5 WBP11 NUP43 WDR75 HYOU1 MTOR NEDD1 PUF60 RBM22 NEDD8 RPL5 DDX41 POLD3 RPLP0 PELO PCBP1 EIF1AD POLR2B RPS6 ANAPC11 DYNC1I2
BIRC5 GGPS1 TIMM10 RPL24 BUD31 PPP2R1A GAPDH ATP6V1A DHX8 SMC4 RPL8 PFDN2 HAUS5 RFC2 POLR3H RAE1 SNAPC3 RPL35 WDR74 CDC42 UBR4 RPL32 TRRAP SRSF1 KIF18A
POLR1A CDC20 CARS1 EXOSC6 TBC1D3H CENPW SFPQ TRIAP1 DPAGT1 PRPF6 RRP12 SDE2 CHMP6 SOD1 ATP6V0B ARMC7 SRBD1 RPA1 MTREX EIF3A RAD21 PRPF38A BRF2 XPO1 CPSF1
COPS6 NOP58 EIF2B3 SF3B3 TRAPPC1 KARS1 POLR2I SNAPC5 DDX55 DNAJC17 DAD1 NDC80 COPG1 NELFB GTPBP4 SAP30BP ACTL6A LYRM4 WDR5 DDX10 POLR2E ATP2A2 DTL NHLRC2 PWP2
SPC25 PDCD11 MED8 SNRNP25 ISCU TBCB DPH3 RBM25 RPS3 RPL14 ANAPC4 EIF3CL PSMA5 POLR3K PSMD1 H3C15 RABGGTB RPL26 MDN1 DHX15 SLC39A7 CHEK1 DUT MCM2 RPA2
BRIX1 RMP64 DDX54 SNRNP35 PMPCA SF3B5 CENPN LTO1 PSMD6 CENPK NUS1 SUPT5H RPS17 TSR1 PHB1 SRP14 PPA1 CCT2 CAPZB MCM5 AURKB TUBG1 FBL ELOB NRDE2
BUD23 TUBGCP3 CWC22 RPL31 PAK1IP1 HSPD1 COG3 CRCP UBE2M RPS3A EIF3B HEATR1 ELP3 PSMA2 EIF4A3 EIF3D RPS8 PSMD13 SEC13 XRCC6 SNRPD2 ARIH1 RABGGTA RPS19 TRAPPC3
SRRM1 KANSL3 CDC7 PMPCB MIS18A URB1 HAUS3 RPS23 EXOSC8 PRPF31 SAP18 CHERP ACTR1A RPS27A CCT8 NAA15 NOC3L CNOT3 HSPE1 NOL10 HNRNPU CHMP2A RPS28 POLE MSTO1
CIAO1 ZPR1 RCC1 RPL13 SAE1 CSE1L SEH1L CIAO2B NUP133 WDR18 SSU72 SF3A2 GINS4 TAF1C PSMB2 CPSF2 CCT5 QARS1 UTP20 DHX33 PRMT1 EIF3I ZNHIT2 RPL7A RPL37A
BUB1B NCAPD3 TOMM22 PFN1 NOP2 POLR3B SEC61A1 PSMC5 GTF3A RPS14 WDR55 KTI12 VHL RPL18A DCTN6 NIFK TRAPPC4 POLR1B FBXO5 NACA SSRP1 NSF INTS9 TAF7 CDC5L
PABPC1 PSMD11 NAA50 CHD4 TARDBP COPE SMN2 AURKA YKT6 ERH TLN1 CLP1 YJU2 XRN2 EFTUD2 FERMT2 PDCD2 NUTF2 CDT1 EIF3E RPL17 HARS1 DNAJC9 NCBP1 EXOSC4
WARS1 COPB2 PFDN6 USP36 RPLP2 DDX42 TAMM41 PSMD12 POLR2C CCNA2 PTPMT1 ATP6V1E1 BMS1 POLD1 TICRR DHDDS NVL HNRNPC PMF1 SPOUT1 ELP5 SF3B1 EXOSC2 CTNNBL1 CDC6
VRK1 SNU13 ORC6 SYF2 IPO7 EIF3G RPP40 TRAPPC11 PRPF38B CCNK INCENP GPN2 EIF3M NOB1 MMS19 NOL6 LETM1 RPP30 TMED7 RBM48 CHMP4B TRAPPC8 ZNF830 RPL19 RBM14
GINS3 TOP3A INTS7 ILF2 EIF2B2 HSPA5 RPS25 ELP6 RPL27A RPS15 GEMIN6 RPS24 HINFP RPN1 FMC1-LUC7L2 CFAP298 WDHD1 AFG2B UFD1 TERF2 PAM16 PGS1 RPL38 IMP4 CSTF3
ZBTB11 NDUFAB1 SRP72 ALG1 SCAP TTC27 RBBP5 TNPO3 KIN EBNA1BP2 PPP1R2 SART3 FNTB PSMC6 ZBTB35 GARS1 SMG1 NOC4L SF3A3 SNUPN PPIL4 DCTN5 PSMB1 HIRA SNRNP70
SNF8 UBC SRP54 SNRPC NOP56 RPL6 METTL16 PPP1R8 RPS7 AHCTF1 LSM7 CDK9 TMA16 PREB NOP10 RACGAP1 NAPA PSMG3 USP5 SMC3 GUK1 PRC1 CRKL TANGO6 MED26
HSD17B12 MIS18BP1 GPN3 H2BC11 SNRPG TUBGCP5 IPO13 NUP205 NCAPG2 GTF2A2 DNM2 CACTIN RPA3 TUBA1C PRIM1 FOXD4 EMC3 IK THOC3 VARS1 KCMF1 SUPT16H CENATAC DDX51 VIRMA
COPS5 NPLOC4 FIP1L1 BOP1 DDX59 PLRG1 VPS51 NUP85 MARS1 EEF1A1 ZC3H18 IMP3 MAD2L2 NMD3 EIF5A TBCC DHPS RBM39 SLU7 ISY1 BCL2L1 RSL1D1 RRS1 ANAPC1 EEF1G
HMGCS1 ANAPC15 TBCA TPX2 PAXBP1 RPL36 PRMT5 DARS1 NUF2 AFG3L2 POLR1E GTF2B SPCS3 ACTR10 NSA2 TCOF1 LSM6 EFL1 NHP2 GTF2H4 DDX47 SRSF10 POLR2K MEPCE ARCN1
CYB5B RAB6A NSMCE1 SEM1 NOP16 TAF5 RBM17 POLR1H YRDC INTS5 NSMCE3 BANF1 RPL23A GRPEL1 USPL1 GEMIN4 CCNH SNAPC2 SKA3 AFG2A PPP2CA RPS18 RPAP1 MOCS3 HAUS4
KRR1 NOL9 LSM3 POLR3F PRPF4 PES1 THOC7 SNRNP27 BORA MFAP1 UBE2N CDC73 CEBPZ ACTR6 MBTPS1 SMARCB1 ROMO1 CDK4 TBCD SUGT1 RPS2 PSMC2 DDX18 ECD UPF2
SGO1 URI1 UTP3 NUP98 EXOSC10 SACM1L TOMM40 CDIPT IPO9 MAGOH DYNLL1 INTS6 PPP1R11 ABCE1 COPS3 TUT1 HDAC3 CDK2 SKIC8 SMG6 WDR3 ZC3H8 POLR2H DCTN2 GSPT1
PCID2 INTS4 SHQ1 RCL1 NOP14 RPTOR NAT10 DMAP1 RRP15 ALG14 RGPD6 BANP GNL2 PPP4C PHB2 SON ATP6V1G1 KAT5 INTS1 RPS5 MAU2 PFDN1 BRF1 PPP1R7 CIAPIN1
GPS1 RBM19 RPS12 CSNK2B NXF1 STX5 NUP214 UTP23 RFT1 CHAF1A ZNG1B JUN NLE1 FEN1 RPL15 ELP1 CRNKL1 EP400 PSMD2 POLR2G METTL3 URM1 POLR1F DTYMK CTDP1
CENPA AQR PSMB7 CHMP7 VPS13D GOSR2 WDR12 IPO11 HYPK WDR70 YPEL5 CSTF1 SENP6 COPS8 TSEN54 MED4 TMEM258 ACTR2 CDCA5 TBL3 SF3B2 EPRS1 RPL41 SNRPD3 ESF1
BYSL SMNDC1 ZMAT5 CPSF3 TRAIP MAD2L1 RPAP2 CMTR1 PI4KA RFC5 PLA2G10 CHCHD4 ANAPC5 MCM4 ZBTB7A PTPN23 SRFBP1 PCF11 RIOK2 METTL14 RPP14 RNF4 SPCS2 MED17 SMG5
AKIRIN2 NDOR1 ACTR8 U2SURP PKM ILF3 ST20-MTHFS EXOSC3 NUBP2 RBAK-RBAKDN GTF2E1 KIF23 RAD51 MCM6 RIOK1 PPAN CUL2 NCAPD2 TSG101 ELL TTC4 HNRNPL UBA3 RBBP6 RUMY2
POLA2 KIF18B SMC5 EIF4A1 MLST8 CNIH4 MVK RPLP1 EXOSC1 NAE1 CLSPN PDAP1 NAA25 NUP155 NUP88 UBE2C POLD2 IARS2 NCAPH2 DDX11 729574 INTS12 PRPF3 TTI1 THOC1
KAT8 MED1 GNB1L CDC37 ANAPC13 TPT1 INTS8 POLR2F PSMG1 EMC1 ELOVL1 ELAC2 TOP1 DDOST FOSL1 SNRNP40 RPF1 KRABD5 UBE2L3 ECT2 HJURP GET1 CHORDC1 ZNHIT3 NFYC
FXN RPL34 UFM1 ANKRD20A2P TSPYL5 MED9 NIPBL MCMBP RRN3 ATP1A1 GALP LSG1 TXNRD1 THG1L UBA2 PSMG2 DDX23 VMP1 TRAPPC5 PRELID3B NCKAP1 CCT6A EIF6 RHEB CEP131
VMA22 OR7A17 AGAP6 SPTSSA FAM25G ALYREF DCLRE1B CHMP5 PPP1R10 RTRAF SFSWAP CENPT ARFRP1 DDX24 LTV1 SRP9 EIF4E KIF15 EIF2B4 EXOSC7 DCTN3 NBPF11 POP7 H2BC13 SKP2
TOMM20 KDSR SPDL1 KRTAP5-7 SLC7A6OS RIC1 OIP5 SIN3A RGP1 BRD4 NOM1 RAD9A EIF2B1 YARS2 SF3B6 VPS28 TOPBP1 SKP1 POP1 NOP9 RPF2 ZNHIT6 DSN1 EXOSC5 RNMT
DNAAF10 YY1 GBF1 ACIN1 STX18 BTF3 TUBGCP4 TACC3 PAF1 INTS2 AK6 JAZF1 DDX27 CENPC TUBGCP6 SEC61G TAF10 NUP54 NOL12 NRF1 MPHOSPH10 LARS1 DIS3 TTK CDC40
NPM1 HLA-C TP53RK RAC1 MRPS21 PTPN11 LSM5 SETD1A IFITM3 NFYB TTI2 OR4F4 CINP EIF3F ERCC2 MCM3AP DDX20 CCDC86 PI4KB XPO5 RTF2 H3C13 HMGCR SDHD RPL7L1
HSCB YEATS4 TTC1 XRCC5 RRP1 MED6 TTF2 ORC1 CNOT1 ELMO2 MVD UQCRH CTR9 RPS21 DHX9 NBAS KRI1 TFDP1 RBMXL1 RAD51C PPIH PPP4R2 PSMC1 YBX1 ZNF207
UBE2I CPSF6 RBBP4 BCAR1 WDR7 MZT1 PNO1 TMED2 MNAT1 RANGAP1 RPSA USP8 SUPV3L1 NPAT GRWD1 LSM4 KDM8 PPIA LSM11 NELFA MED22 CEPT1 TIPIN COX17 SYMPK
CDK6 PPP1CA NUP107 RNPS1 STRAP NUP62 AAMP USP7 NUDC OTOP1 MED7 UBA5 MED18 SCD PYROXD1 SRP19 TICAM2 CHCHD1 ZNF492 CHMP3 NUP160 MED28 OSTC ZNF559 ACSL3
CERS2 RTCB RPN2 DNAJC8 EIF3L NDE1 DNAJA3 COG4 DICER1 EIF3H FAM86B1 MYH9 EIF4B ESS2 GTF3C6 ILK DBF4 SRRM2 KRTAP4-2 SRSF6 LARP1 CDAN1 YAE1 MCM3 REV3L
UBE2D3 PCYT1A COG2 TPRKB TEX10 WWTR1 WDR25 NDC1 UBIAD1 USP10 NUP35 PRKAR1A ARGLU1 BCLAF1 INTS15 NEMF DNM1L PHAX HECTD1 TAF2 EWSR1 ATP5MF UTP18 ZMYND8 SNRPB2
UBAP1 DHX36 POLR3E PNKP NR2C2AP GAK METAP1 DOHH CCT7 MYL12B LRRC37A3 UPF1 CCNL1 RBM28 GET3 SGF29 PDGFRA SRRT GEMIN7 PWP1 GTF2F2 LARP4 ORC3 ARPC2 RPL30
TSEN2 C19orf25 ZRANB2 GTF2E2 POLR3D FAM133B AQP7 FDXR RHOQ XRCC3 COG1 SUMO2 FTSJ3 RBBP8 RNF41 CCNB1 MARK2 ATF4 MFN2 KIF2C FDPS GPHRA CFDP1 ITGAV MIS12
SASS6 SRCAP BRAT1 EEF2KMT COPS2 EXOSC9 NASP TIPARP GTF2H2C PFDN5 PYM1 PLK4 PSMC4 SEC62 PPM1E PHF12 URB2 CENPE TGS1 POTEG ENO1 COPZ1 SNAPC4 CDK11A FARSA
POLR3C RRP7A TIMM13 ZBTB17 SLC35B1 BNIP1 NSL1 PABIR1 NOC2L MYO1H COPS4 MRPL12 SUPT4H1 DR1 C19orf53 PPRC1 PRPF40A FAAP20 SPDYE2 SART1 CENPH MRPL27 TIMM23 ZCCHC9 MANF
WDR46 NUDT4 HMGN2 ARPC4 TUBB8 NAPG DOLK NUBP1 HSPE1-MOB4 NOTCH2NLA UBE2Z MYBBP1A SLBP COG8 TARS2 DDX6 SREBF1 NOLC1 NAA20 PRKRA UBALD1 PPARGC1B MRTO4 WBP1L DNAJC11
SRPRB VMA12 SNIP1 DOCK7 LIMS1 GOLGA6A LCE1C CRLS1 SEPHS1 SEPSECS H2AC20 KANSL1 GFER PPIE SPRTN CASC3 CCDC174 GJA3 IFITM2 CMPK1 ATP6V1C1 THOC5 TPR WNK1 DPH2
ZCRB1 DCTN4 TUBA1B SETDB1 BRCA1 H2AC4 HNRNPR ZNF468 CWF19L2 GTF3C3 RPL28 WDR73 SRPRA LINC03124 SRP68 KLC2 SDC1 UTP11 RPP25L KDM2A PTK2 ARF4 BAP1 BUB1 CTU2
GEMIN2 SETD2 RNASEH2C TERF1 TADA2A ELP2 EGLN1 ZNG1E ARHGEF7 NKAPD1 TPM4 KPNA6 NFIX ATR TIMM44 CEP192 RAD51D ICE1 UTP25 SURF6 TRMT5 NUP58 INS ATP2C1 PPIL2
SEC61B GSTT2B AHCY UBA52 HNRNPM GTF3C5 GOLGA8K BLTP2 ITGB5 PTAR1 ERCC3 TAF1B CCDC59 BARD1 MRGBP FNTA ELOA3BP ATP6V1D GGTLC2 VPS41 TFIP11 MRPL21 PGAM1 ELAVL1 PPME1
FAF2 OR1J1 OR5K2 GGNBP2 ZNG1C GAR1 ARPC3 TEN1 RNF8 VPS54 NPB CUL1 NFRKB EMC2 METTL1 PRKAR2A H2AC12 MRPL53 MAP2K7 ISG20L2 UBE2G2 TAF8 H2AC13 DIMT1 AATF
WDR26 MAT2A PITRM1 EPOP VPS72 H2AX ACACA GLRX3 TELO2 CERT1 MRPL49 WDR4 TNNT2 MRPS34 RPAP3 VEZT H2BC18 MED20 EIF2B5 MRPL43 ATL2 MARS2 RPRD1B ZSCAN20 ALG1L1P
PGD LRRC37B EXOC3 RPS27 RPP38 METAP2 MED24 WDR33 HNRNPCL1 ZW10 RPE FAM32A TAF1D GNL3 NUP153 CYS1 TBCE VCL RPL17-C18orf32 WDR24 GAB1 DSCR4 EIF1 RAD17 DNTTIP2
ATMIN RINT1 ZNF511 PTPA BUD13 PIGX SNRNP48 PDCD6 NUCLEOLIN POU5F1B FOXL2 GTF3C4 RPL36AL H2BC6 SUGP1 CWC27 UCHL5 MSL1 NDUFS5 RAB7A POGZ PSD4 ACTB DDX46 ESPN
SDHAF2 CREBBP C1QTNF4 TXNL4B CEP85 EIF5B PPP1R12A UBE2H PDS5A WDR1 INTS13 C1D YME1L1 NSMCE2 PNN DDX19A TSEN34 MCRS1 AGAP5 RNASEH2A CERCAM SPTLC1 NOL11 GTF2A1 OR11H1
EIF2S2 EMC7 UBE4B PRPF18 AASDHPPT DDX52 ECT2L MED21 OR2T29 TUBA1A CDC26 PPIL1 WRAP53 ELP4 SCNM1 PSMD9 CHMP1A MRPL57 ASF1B RFC1 WDR83OS NOS1AP MRPL41 NBPF3 RSRC2
EXOC5 DPH6 BDP1 ABCF1 DDX5 PDE4DIP SMC6 EEF1B2 GPAT2 HAUS8 PFDN4 FBXW11 OVCA2 ADAT2 H2BC4 NFKBIE STON1-GTF2A1L DNLZ ATP5F1E OR1E2 HGS FAM229A FOXK1 RPL13A PDK2
ASF1A RMI1 OR4C6 CXXC1 ARMH3 GLE1 CTU1 KIFC2 EMC4 TMX2 CFAP20 CHTOP USP37 MINDY2 ATP5F1D PPP1CB ORC5 DPH1 TRNP1 BRCA2 FURIN H2AZ1 TMEM240 MRPL4 PRAMEF6
MICOS10 GTF2H1 RANBP2 ARL4D YEATS2 BRK1 MAD2L1BP HCRTR1 GABARAP NPM3 NBEAL1 NCAPH ERVW-1 QRICH1 TMT1A C1orf74 OR7A10 EFR3A DENR NSD1 NOPCHAP1 DLG1 SPATA31A6 ZNF217 LTB4R2
MGAT1 UCN POT1 EPN3 WBP1 OR4N2 EPC1 PRKRIP1 DDN PRAMEF17 PIK3C3 RPL29 RHOA NMT1 TEDC1 LPA HSP90AB1 INTS14 COG6 SPDYE1 SMARCA5 RAB18 SCFD2 UROD EAF1
KANSL2 CTBP2 HARS2 TRIM9 TMEM41B MTA2 TPP2 HOXC4 TIMM9 TSFM PKMYT1 CPD UBALD2 ASNS NUFIP1 EP300 COX15 ZNF253 RMND5A DDX21 GSDMA YJU2B SEC16A NUCB1 GABPA
MOG ZFC3H1 ZNF687 TM9SF2 ZNF763 SDAD1 DHX16 ABHD11 PSTK MRPL10 WTAP PTTG1 SMUG1 KIF14 NOL8 C1QTNF5 ARGFX NAF1 USP39 HOXC10 C12orf56 ANAPC10 CHLSN MTPAP TM7SF2
CEP43 SGCE ACTR3 HAMP PXN H2BC15 HS6ST1 KRT10 PDCD7 PRAMEF12 TOR2A FOXC2 ERAL1 DSTYK H2BC14 ELOC TIGD1 EXOC4 RBM42 IFNLR1 NOL7 TMEM184A NPIPA1 E2F3 TTF1
YJEFN3 DDI2 RBM27 MED27 SUDS3 PC SUB1 HNRNPUL2 RCC1L STUB1 TAF3 SOCS3 VCPIP1 SSBP3 H2AC8 HMGA1 FGFR1 RNF123 ING2 RBX1 DROSHA RNF20 COX5A NSUN4 RFC4
STT3B ATP6V1H API5 ADNP SGO2 CYP4F2 RGPD2 SET ITGB7 PTCD3 E2F6 MOK RBM4 ZFP69B GTSE1 DRAP1 RARS1 ATP6V0D1 NRBP1 PPP1CC OR2T3 SPRING1 CPAMD8 FRG2 FGF10
NDUFB6 DLG4 DPM2 GABPB1 E4F1 GTF3C1 TRNAU1AP PDCD5 DLG5 PHF23 RNF40 ADRM1 SARNP TM2D1 CENPS FNBP4 PPP1R15B DHX38 ZFP91 MST1 CD5 BIRC6 APC OR2T5 WDR54
FCGR1BP BPTF SLC25A10 DNM1 CFLAR TAF4 AP1G2 HSPA8 REXO2 MRPL34 TBC1D3F UBR5 LCMT1 ZNF254 UBQLN4 ANKRD36

Cells: U-118MG (Glioblastoma Cell Line)
Setup: Timecourse, 21 Days
Phenotype: cell proliferation
